# TGFBR2 knockdown 96h A375

Organism: Homo sapiens
Source: Enrichr library L1000 Kinase and GPCR Perturbations
Set type: genes differentially expressed after knockdown, knockout, mutation or overexpression of the named gene
Resource: https://clue.io/

Up-regulated or higher (300):
LMO4 CDK13 S100A5 ARHGEF4 CSN2 CABP1 PLCB3 DRICH1 HDAC5 ZBTB14 RS1 EN1 LUZP2 GOLGB1 TLL1 MBD1 IRGC PRO2012 ZBTB33 SLC12A6 ACOXL CCDC198 UCP3 PPY2P BFSP2
ZNF442 TRMT2A P2RY10 ATN1 CNNM1 TTC21B CLDN14 SYNJ1 KLK15 DNAJC24 DEPDC5 AGAP2 KCNV2 TCF20 PEX16 HGC6.3 LPAL2 COMT TIPRL CFAP410 C1orf54 URGCP EEF1A1 RPS24 INPP5J
LRP3 LBX1 KIF25-AS1 KPNA6 SIGLEC8 CHST3 PRKN DUX4L8 FSCN2 APC2 AXIN1 CASP9 LIM2 CTIF SUGP1 ZPR1P1 PRDM8 CRYBG2 B9D1 PEX7 CHRNA6 DRD3 FLI1 THPO RPS23
PVT1 CLOCK SLC7A4 CDK5R1 RNF41 TMPRSS4 ITPK1 MEF2D MTNR1A AFDN LOC57399 IER3IP1 NHLH2 TEX12 CCAR2 SLC17A6 ZNF215 DELEC1 KCNK13 H2BC15 CBARP NMUR1 CNTLN KIR2DL1 ALX4
PUS7L FGF8 RGS12 CHRNB3 MAST1 CCT5 CACNA1G MTRF1L C22orf31 PTPN1 XRCC6 FLJ13224 MC5R ADAMTS20 SOX1 GPR68 ADGRE3 PPIAL4A CLCA4 HCRTR1 BRAP VHL H3-4 PAX1 LRRC49
OVOL2 TNNI2 ETV2 PLA2G2F EMX1 RBMY2FP ADAM5 LAMA3 AVP TBX1 ERCC2 EIF5B H4C7 DGCR5 MYO7B NOL10 TRPA1 HNF1A RXFP3 CYLC2 PCDHB17P PDX1 PRODH KRT36 FAM66D
GRTP1 LOC100131532 PAK6 RPS13 CASS4 H2BC3 THAP3 GH2 SUPT5H MAPK4 ARHGAP25 ZNF287 TCP11L1 AGTR2 ZBTB48 NLGN1 LOC100129648 CROCCP3 POMT1 ZC3H3 POU3F3 CYP2A7P1 INPP5K MRPL41 CAPN11
BOK MKRN7P KCNC4 SH2D1A CCDC144A NEURL1 RFX1 RAPSN GCAT TICAM1 GARNL3 DOC2A ZNF335 GALR2 MCF2 ZNF771 KATNA1 PWAR5 DLGAP2 FLJ20712 C1orf35 RRP1 INSL6 CDH20 TLX2
CACNG5 ANKRD36BP2 SSTR1 LFNG CENPS LAMC2 BIN3-IT1 FGF16 ADAM18 SLC43A1 SNAP25 COX10 STK10 CEP295 BPY2 FAM204A B3GALT4 MLL4 TRPC3 LOC100287483 PTHLH BBS7 BTNL3 FZR1 PRPS1L1
NRG2 GPATCH8 OR7A10 CNGB1 LOC100130331 PKDREJ EFNA2 FBXL5 LOC100507284 ATXN7L1 SLC2A4 RBM39 PWP1 DRD5 SOBP GPT TNP2 ZBBX AVPR2 GPATCH1 MYOZ3 GBX1 OSBPL7 TLL2 MGC2752
COL4A4 DTNB GPR45 PBOV1 SCARF1 CFAP43 RBMXL2 CHRNA4 TMEM106C KIF25 NR6A1 H2AC4 MAGEB3 VPS54 DOT1L SQSTM1 ZNF10 OSBPL10 POLM GCKR SPHK2 BMP8A HOOK2 NRF1 ALPI
GPR75 DYNC2H1 MAL LOC220077 PCDHGA11 SPPL2B SHH SSTR5 SPART MED13 COL4A3 FCN3 MGP LY6G6E AANAT TOP3A MYH13 METTL4 ST7 KCNMB3 TAP2 SLC5A12 MEF2C CEACAM4 MAU2

Down-regulated or lower (300):
SIRT5, HMGXB3, COX16, TAF4, C13ORF41, ABRAXAS2, ZBP1, KEL, TDRKH, HJURP, SEMA7A, COL19A1, BIRC5, PPM1A, HFE, FNDC11, CCDC28B, GABRG3, DNM2, GTF3C5, HABP4, DIAPH2-AS1, FBXO34, SULT4A1, TSC2,
PLA2G4A, DNM1, SNCB, DENND6B, DPF2, GPR137, PDLIM4, SMPD1, GPR39, RAD23B, HIF1A, AGK, MIPEP, FKBP6, RNF123, OTUB2, ADAMTS6, PHOX2B, RPGR, GGA3, PDHX, UBAP2L, RCE1, SPTA1, ROS1,
ZBTB44, ABL1, GIPR, HIRIP3, ZNF710, THAP11, MAPKAPK3, SMURF1, SRCAP, LMAN1L, KTN1, ERN2, CSDE1, EXT1, PHLDB1, RFC3, CCDC85B, TEX10, ASTE1, PCSK6, POU3F1, TACR1, LGALS13, MKS1, RBMX,
SLC7A8, OGFR, SLC24A1, LRRC8E, COLEC10, C3orf36, ZNF358, DPF3, MMADHC, NUBPL, BUB1B, SNX24, STUB1, HOXB3, AKAP11, CRYAA, MAP6D1, APBB3, CCL16, TRBC2, CNGB3, RHAG, GOSR1, LOC257152, STEAP4,
TOM1L1, MRPL19, TK1, PYCR1, MARCHF6, ERBB2, PSG11, GJA1, CDKL5, TFAP4, DNAJA3, ZBTB22, KRT38, KIF5C, RGS6, TGFA, AURKB, TBX6, TMC7, RPS6KA3, KIAA0930, TAAR3P, TMEM14B, TRAPPC14, PSMB6,
ATP9A, ZIC4, CPSF1, COL6A2, RREB1, SDHD, OR7A17, TIMELESS, NDUFA9, GOLGA5, CTDNEP1, CSTF2, CALCOCO1, TNPO2, TNFRSF21, TRAIP, SLC16A5, RHD, SNX16, IFNA6, AMELY, ANKMY1, CLCN5, DUSP3, OR12D3,
DDX47, BAZ2A, LRRC42, PBX2, OCLM, GEMIN8, KLF1, PPP2R5B, EMC1, DDIT4, NSUN5P2, GPRIN2, MCHR1, WRNIP1, STYXL1, HMHB1, ACVR1B, EXOC7, SOCS3, EHMT2, SNRNP200, COTL1, THOC6, SSX3, DCAF4,
RPL9, FLG, PHF20L1, ZNF552, WDR48, RIC3, ZMIZ1, LAT2, TIMP1, ADAM17, POGZ, TRAFD1, CCR6, PSMD7, CENPI, FIRRM, SPTLC2, KRTAP5-9, IFNA7, TIMM9, IFNA21, PIK3R2, OR5I1, ASIC1, KPNA5,
TRIM10, COQ8A, MEOX2, PNLIPRP1, PXN, TMEM151B, ZNF473, FKBPL, IKZF2, SYT12, SLC39A2, GTPBP8, HTRA2, UBL3, PRUNE1, SESN1, OXA1L, SUMO2, EGR1, PFN1, PUF60, SEC14L4, SDHC, PCYT1B, DENND1A,
HTR7P1, CSF2, RPS10, BRD3OS, CPN1, SUPT4H1, CRX, ASAP3, SLC25A30, CPA1, CIZ1, PTPN3, OGDHL, INE1, FASN, PIGV, RANBP10, F12, ASPHD1, GJB1, KLF12, MCM2, NUP85, FOXRED2, MAPRE3,
FEV, ATG16L1, LSG1, ZBTB7A, SLC6A2, CBFA2T2, PCNA, FABP2, RANBP1, HEATR1, FCN2, LGALS3, AOC4P, ATG10, CHRNE, B4GALT6, TBX2, TMEM53, GDE1, THTPA, FOXP3, AAAS, PCSK7, AVL9, IFT38,
RFPL2, CAMK4, LHPP, CDC42EP2, CDC20, SLC4A2, NIN, DIPK1A, LOC100272228, SLC22A6, IL3, HR, ARAF, YY1, MEN1, PDCD6, ARNT2, RPL7A, CCDC57, G6PC2, DEDD, CCDC82, CTSL, ZNF460, PSMC5
